Experiment: MEIS2 KD KASUMI1 HUMAN GSE81328 RNASEQ UP
Species: Homo sapiens
Database: ChEA3 benchmark signatures
Content: genes that go up after a single transcription factor is knocked out, knocked down or overexpressed (GEO study)

Genes (489):
ABCE1, ACTB, ACTR2, ACTR3, ADI1, AGPS, AHCTF1, AHCYL1, AK2, AMD1, ANAPC1, ANP32B, ANP32E, ANXA2, AP2B1, API5, APLP2, APP, ARHGEF6, ARPC3, ARPP19, ASPM, ATAD2, ATP13A3, ATP1A1,
ATP2A2, ATP5F1A, ATP5F1B, ATP5F1C, ATP5MC3, ATP6AP2, ATP6V1A, B2M, BAZ1A, BCLAF1, BLTP2, BUB1, BUB3, BZW1, CACYBP, CALM1, CALM2, CAND1, CANX, CAP1, CAPRIN1, CAPZA1, CASP8AP2, CBX3, CCAR1,
CCDC14, CCNB1, CCT2, CCT3, CCT4, CCT5, CCT6A, CCT7, CCT8, CD164, CD44, CDK1, CDK12, CDK6, CDV3, CELF2, CENPE, CENPF, CEP135, CEP350, CERS6, CHD4, CKAP2, CKAP5, CLEC5A,
CLTC, CNBP, CNOT1, CNOT7, COCH, COX6C, COX7C, CPSF2, CRTAP, CSDE1, CSE1L, CSNK2A2, CYCS, CYRIB, DCP2, DDX1, DDX18, DDX21, DDX3X, DDX5, DEK, DHFR, DHX15, DHX9, DIAPH1,
DICER1, DNAJA1, DNAJA2, DNAJC10, DNAJC8, DNAJC9, DNM1L, DNMT1, DNTTIP2, DOCK2, DYNC1H1, ECPAS, EEF1A1, EEF1B2, EIF1AX, EIF2S3, EIF3E, EIF3H, EIF4A2, EIF4A3, EIF4B, EIF4EBP2, EIF4G1, EIF4G2, EIF4H,
EIF5, EIF5B, EIF6, EPB41, EPRS1, ERP29, ESD, EWSR1, EXOC5, FAM107B, FAM120A, FANCI, FAR1, FBN2, FH, FRYL, FTL, G3BP1, G3BP2, GDI2, GMPS, GNAS, GNB4, GNL3, GOLM1,
GTF2I, GTPBP4, H2AZ1, HEATR1, HINT1, HLA-A, HMGB1, HMGB2, HMGN1, HMGN2, HNRNPA1, HNRNPA2B1, HNRNPA3, HNRNPAB, HNRNPC, HNRNPD, HNRNPDL, HNRNPF, HNRNPH1, HNRNPH3, HNRNPK, HNRNPR, HNRNPU, HP1BP3, HSD17B11,
HSD17B4, HSP90AA1, HSP90AB1, HSP90B1, HSPA4, HSPA5, HSPA8, HSPA9, HSPD1, HSPE1, HSPH1, HUWE1, IARS1, ILF2, ILF3, IPO5, IPO7, IQGAP1, IREB2, ITGA4, ITGB1, KHDRBS1, KIF11, KIF20B, KNTC1,
KPNA2, KPNB1, KTN1, LAPTM4B, LARP1, LARS1, LBR, LDHB, LMAN1, LMNB1, LOC102724594, LRPPRC, LRRC58, LRRC59, LYPLA1, LYST, MARCHF6, MAT2A, MATR3, MBNL1, MCM10, MCM3, MCM4, MCM6, MCM7,
MDFIC, MDH1, MDN1, MED13, MEST, MIS18BP1, MKI67, MOB1A, MORF4L1, MORF4L2, MRE11, MSH6, MSN, MT-ATP6, MT-ATP8, MT-CO2, MT-CO3, MT-CYB, MT-ND1, MT-ND2, MT-ND3, MT-ND4, MT-ND4L, MT-ND5, MT-ND6,
MTATP6P1, MTDH, MTHFD1, MTND2P28, MTND4P12, MTPN, MTREX, MYB, MYBL2, NAA15, NAA50, NAP1L1, NASP, NCAPG, NCBP2, NCOA4, NDC1, NKTR, NONO, NOP56, NOP58, NPM1, NSD2, NUCB2, NUCKS1,
NUCLEOLIN, NUDT21, NUP107, NUP205, OLA1, PA2G4, PABPC1, PABPC4, PAICS, PAK2, PAPOLA, PAXBP1, PCBP2, PCNA, PDCD6IP, PDIA3, PDIA6, PDS5A, PHIP, PJA2, PM20D2, PNN, POLR2B, PPA1, PPIA,
PPIB, PPIG, PPP1CB, PPP1CC, PPT1, PRC1, PRDX1, PRDX3, PRKDC, PRP4K, PRPF40A, PRRC2C, PSMA4, PSMD2, PTBP1, PTBP3, PTEN, PTGES3, PTMA, PTP4A1, PTPN11, RABGGTB, RAD21, RAD23B, RAN,
RANBP1, RANBP2, RBBP4, RBM17, RBM3, RBM39, RBMX, RHOA, RLIM, RPL14, RPL17, RPL22, RPL23, RPL23A, RPL23AP42, RPL26, RPL27A, RPL39, RPL4, RPL41, RPL5, RPL6, RPL7, RPL9, RPN2,
RPS13, RPS23, RPS24, RPS25, RPS27, RPS27A, RPS3A, RPS7, RPS8, RPSA, RRM1, RRM2, SACS, SCAF11, SELENOF, SEPTIN11, SEPTIN7, SERBP1, SESN3, SET, SF3B1, SFPQ, SH3BGRL, SKP1, SLC25A21,
SLC25A5, SMARCA5, SMARCC1, SMC1A, SMC2, SMC3, SMC4, SMCHD1, SMG1, SNRNP200, SNX3, SOD1, SOD2, SON, SPCS3, SRD5A3, SREK1, SRP72, SRP9, SRPK1, SRRM1, SRSF1, SRSF10, SRSF11, SRSF2,
SRSF3, SSB, SSR1, SSRP1, ST13, STIP1, STMN1, STT3B, STXBP5, SUB1, SUMO2, SUPT16H, SUZ12, SYNCRIP, TAF15, TAF1D, TARS1, TCEA1P2, TCERG1, TCP1, TENT5A, TFDP1, TFRC, THOC2, TIMELESS,
TM7SF3, TM9SF3, TMBIM6, TMED2, TMEM123, TMEM165, TMPO, TMSB4X, TNPO1, TOMM20, TOMM70, TOP1, TOP2A, TOP2B, TOPBP1, TPR, TPT1, TPX2, TRA2B, TRAM1, TRPM7, TTC3, TUBA1B, TUBB2A, TUBB4B,
TXN, TXNDC5, TYMS, U2SURP, UBA6, UBC, UBE2D3, UBE2K, UBR4, UGGT1, UPF2, UQCRB, UQCRH, USP1, USP14, VCP, VDAC1, VDAC2, VPS13A, VPS13C, VPS35, WAC, XPO1, XPOT, XRCC6,
XRN2, YBX1, YBX3, YME1L1, YWHAB, YWHAE, YWHAQ, YWHAZ, ZC3H11A, ZNF207, ZNF37A, ZNF37BP, ZNF638, ZWINT
